# CPC006 HCC515 6H-dl-pdmp-64.0

Organism: Homo sapiens
Source: Enrichr library LINCS L1000 Chem Pert
Set type: genes differentially expressed after treatment with a drug or compound
Resource: https://clue.io/

Up-regulated or higher (47):
AMZ2, APOBR, ARHGAP28, ATP1B1, BATF, BBS9, C5, CA12, CACYBP, CBFA2T2, CCL25, CD3E, CD80, CDH3, CDX1, CHRDL1, CLPX, CLTA, COQ8A, CRISP1, DHRS2, DLGAP1, DLGAP4, DPYD, DSG2,
EDA, ELP4, EP400, EPPK1, FGA, FRZB, FUS, GNB5, GPR12, HHEX, IL6ST, ITGA8, LHX1, MNAT1, NAXD, NOTCH1, POLR2L, PPIL2, PTK2B, RASSF2, RBBP6, S100A13

Down-regulated or lower (31):
AAK1, ABCA5, ABCE1, AP1M2, API5, APOA1, ATG9A, AURKA, BEND5, CAPN10, CAPN6, CAPZA2, CCND2, CHD8, CLINT1, CREB3L1, DDX27, DNTTIP2, EED, EIF4B, ELK4, ERBB3, FERMT2, HLA-DOA, IL16,
KCNJ12, KRT31, L1CAM, TACC2, TALDO1, TANC2
